CPC013 PC3 24H-BRD-K87909389-10.0
Homo sapiens, Enrichr library LINCS L1000 Chem Pert

Set type: genes differentially expressed after treatment with a drug or compound
Resource: https://clue.io/

Up-regulated or higher (12):
- FAM234B (family with sequence similarity 234 member B)
- MRPL24 (mitochondrial ribosomal protein L24)
- OGT (O-linked N-acetylglucosamine (GlcNAc) transferase)
- SNTB2 (syntrophin beta 2)
- CHML (CHM like Rab escort protein)
- NPR2 (natriuretic peptide receptor 2)
- COCH (cochlin)
- APOA1 (apolipoprotein A1)
- OR10J1 (olfactory receptor family 10 subfamily J member 1)
- DTNA (dystrobrevin alpha)
- DRD1 (dopamine receptor D1)
- CCNC (cyclin C)

Down-regulated or lower (26):
- ABCA5 (ATP binding cassette subfamily A member 5)
- ABCA6 (ATP binding cassette subfamily A member 6)
- ACTL7A (actin like 7A)
- ADRA1A (adrenoceptor alpha 1A)
- AMACR (alpha-methylacyl-CoA racemase)
- AP3S2 (adaptor related protein complex 3 subunit sigma 2)
- ATG9A (autophagy related 9A)
- AURKA (aurora kinase A)
- BHLHE40 (basic helix-loop-helix family member e40)
- BMP7 (bone morphogenetic protein 7)
- CCDC106 (coiled-coil domain containing 106)
- CCHCR1 (coiled-coil alpha-helical rod protein 1)
- CDK9 (cyclin dependent kinase 9)
- DNAI2 (dynein axonemal intermediate chain 2)
- DNASE1L1 (deoxyribonuclease 1 like 1)
- EEF1D (eukaryotic translation elongation factor 1 delta)
- FAM149B1 (family with sequence similarity 149 member B1)
- FOXC2 (forkhead box C2)
- GLI2 (GLI family zinc finger 2)
- IQGAP1 (IQ motif containing GTPase activating protein 1)
- MAPKAPK2 (MAPK activated protein kinase 2)
- NUS1P3 (NUS1 pseudogene 3)
- RECK (reversion inducing cysteine rich protein with kazal motifs)
- SH3BP5 (SH3 domain binding protein 5)
- TMCO1 (transmembrane and coiled-coil domains 1)
- TNFRSF21 (TNF receptor superfamily member 21)
